Organism: Homo sapiens
Source: Harmonizome dataset Tahoe Therapeutics Tahoe 100M Perturbation Atlas
Set type: drug perturbation
Association: gene-drug perturbation associations by differential expression of gene following drug perturbation
Measurement: gene expression by RNA-seq

Increased expression (100):
- GAPDH (glyceraldehyde-3-phosphate dehydrogenase)
- ERO1A (endoplasmic reticulum oxidoreductase 1 alpha)
- MT2A (metallothionein 2A)
- PABPC1 (poly(A) binding protein cytoplasmic 1)
- MCL1 (MCL1 apoptosis regulator, BCL2 family member)
- FTH1 (ferritin heavy chain 1)
- PHLDA1 (pleckstrin homology like domain family A member 1)
- FTL (ferritin light chain)
- STC1 (stanniocalcin 1)
- SEC61G (SEC61 translocon subunit gamma)
- ELL2 (elongation factor for RNA polymerase II 2)
- P4HA1 (prolyl 4-hydroxylase subunit alpha 1)
- AGO2 (argonaute RISC catalytic component 2)
- RPLP1 (ribosomal protein lateral stalk subunit P1)
- UBC (ubiquitin C)
- FAM13A (family with sequence similarity 13 member A)
- ARRDC3 (arrestin domain containing 3)
- SOD2 (superoxide dismutase 2)
- JMJD1C (jumonji domain containing 1C)
- LOC112694756 (uncharaterized LOC112694756)
- ANKRD12 (ankyrin repeat domain 12)
- NAMPT (nicotinamide phosphoribosyltransferase)
- RUNX1 (RUNX family transcription factor 1)
- SLTM (SAFB like transcription modulator)
- BLZF1 (basic leucine zipper nuclear factor 1)
- MT1X (metallothionein 1X)
- SPAG9 (sperm associated antigen 9)
- CEMIP (cell migration inducing hyaluronidase 1)
- ITGA2 (integrin subunit alpha 2)
- KMT2E (lysine methyltransferase 2E (inactive))
- ANKRD37 (ankyrin repeat domain 37)
- BNIP3L (BCL2 interacting protein 3 like)
- DTNA (dystrobrevin alpha)
- NFKB1 (nuclear factor kappa B subunit 1)
- CXCL8 (C-X-C motif chemokine ligand 8)
- CCNL1 (cyclin L1)
- EIF1 (eukaryotic translation initiation factor 1)
- ARIH1 (ariadne RBR E3 ubiquitin protein ligase 1)
- RPLP0 (ribosomal protein lateral stalk subunit P0)
- CSNK1E (casein kinase 1 epsilon)
- ZNF292 (zinc finger protein 292)
- HSP90B1 (heat shock protein 90 beta family member 1)
- RAB7A (RAB7A, member RAS oncogene family)
- HIVEP2 (HIVEP zinc finger 2)
- BTG1 (BTG anti-proliferation factor 1)
- RBPJ (recombination signal binding protein for immunoglobulin kappa J region)
- CAPZA2 (capping actin protein of muscle Z-line subunit alpha 2)
- USP34 (ubiquitin specific peptidase 34)
- CSNK1A1 (casein kinase 1 alpha 1)
- PYGL (glycogen phosphorylase L)
- UBA6 (ubiquitin like modifier activating enzyme 6)
- PCBP2 (poly(rC) binding protein 2)
- DDIT4 (DNA damage inducible transcript 4)
- BRD2 (bromodomain containing 2)
- EIF4A2 (eukaryotic translation initiation factor 4A2)
- PITPNC1 (phosphatidylinositol transfer protein cytoplasmic 1)
- TNFAIP8 (TNF alpha induced protein 8)
- YBX3 (Y-box binding protein 3)
- SEMA3C (semaphorin 3C)
- HSP90AA1 (heat shock protein 90 alpha family class A member 1)
- SIK3 (SIK family kinase 3)
- RABGEF1 (RAB guanine nucleotide exchange factor 1)
- MCTP1 (multiple C2 and transmembrane domain containing 1)
- ADAM9 (ADAM metallopeptidase domain 9)
- IGFBP3 (insulin like growth factor binding protein 3)
- MYH9 (myosin heavy chain 9)
- DSCAM (DS cell adhesion molecule)
- NFKBIZ (NFKB inhibitor zeta)
- GPHN (gephyrin)
- KDM2A (lysine demethylase 2A)
- ZNF638 (zinc finger protein 638)
- ERRFI1 (ERBB receptor feedback inhibitor 1)
- CIB1 (calcium and integrin binding 1)
- HSPA8 (heat shock protein family A (Hsp70) member 8)
- CUL4A (cullin 4A)
- CES1 (carboxylesterase 1)
- RPL7 (ribosomal protein L7)
- SLC25A37 (solute carrier family 25 member 37)
- NFKBIA (NFKB inhibitor alpha)
- RTN4 (reticulon 4)
- RNMT (RNA guanine-7 methyltransferase)
- KCNMA1 (potassium calcium-activated channel subfamily M alpha 1)
- KTN1 (kinectin 1)
- PRRC2C (proline rich coiled-coil 2C)
- CHMP1B (charged multivesicular body protein 1B)
- HILPDA (hypoxia inducible lipid droplet associated)
- CCL20 (C-C motif chemokine ligand 20)
- PNRC1 (proline rich nuclear receptor coactivator 1)
- ITGB1 (integrin subunit beta 1)
- STAT3 (signal transducer and activator of transcription 3)
- RPL30 (ribosomal protein L30)
- MAP2K1 (mitogen-activated protein kinase kinase 1)
- MKI67 (marker of proliferation Ki-67)
- TSC22D2 (TSC22 domain family member 2)
- SON (SON DNA and RNA binding protein)
- NR4A2 (nuclear receptor subfamily 4 group A member 2)
- GLS2 (glutaminase 2)
- CDK2AP2 (cyclin dependent kinase 2 associated protein 2)
- ENO1 (enolase 1)
- FAM193A (family with sequence similarity 193 member A)

Decreased expression (100):
EGFR, TMSB10, ASPH, PTPRM, TPT1, CAV1, CEACAM5, THSD4, ACTG1, RPS25, LMO7, LAMC2, KRT7, GPRC5A, RPL37A, CD55, PDE4D, RPS12, SCEL, RPS29, RAB27B, MYL12A, AGAP1, HLA-B, AKR1C1,
ANXA2, FLNB, LRP1B, RPL31, TXNRD1, LGALS12, EFNA5, AHNAK, KRT18, CCND1, ATP1B1, HERC4, NR4A1, RPS27A, OSMR, EGR1, SDC1, SHANK2, KRT8, TBC1D8, PRKCA, RPS24, IFI6, S100P, SLC7A11,
POTEF, HDLBP, RPL36A, PKM, DKK1, IGFBP5, SCD, ANKRD10, MGST1, PHLDB2, AGR2, EHBP1, RPS23, SLC38A2, CUX1, NCOA3, HNRNPH1, PDLIM5, GCLC, ABCC3, RPS11, PATJ, HMGA1, ARHGAP32, S100A10,
SEMA4B, PCED1B, PARP14, AKAP12, HSPA5, TNS3, MCU, DSPP, MAML3, VCL, TAS2R14, KRT19, LAMA4, RPLP2, UGDH, DCBLD2, AHNAK2, PERP, RIMS2, RABGAP1L, RCOR1, TES, SPIRE1, SDC4, RPL26

Gene set: LY-2584702 (tosylate salt)_NCI-H1573
LY-2584702 (tosylate salt) perturbation in NCI-H1573 cell line (Tahoe Therapeutics)
